# chlorpromazine-1700

Organism: Homo sapiens
Source: Enrichr library Old CMAP
Set type: genes differentially expressed after treatment with a drug or compound
Resource: http://www.broadinstitute.org/cmap/

Up-regulated or higher (100):
- SEPTIN10
- AAK1 (AP2 associated kinase 1)
- ADGRE5 (adhesion G protein-coupled receptor E5)
- ARHGAP26 (Rho GTPase activating protein 26)
- ARL3 (ARF like GTPase 3)
- ARSB (arylsulfatase B)
- B4GALT6 (beta-1,4-galactosyltransferase 6)
- CASP2 (caspase 2)
- CCNG2 (cyclin G2)
- CCNP (cyclin P)
- CNOT4 (CCR4-NOT transcription complex subunit 4)
- COPA (coat protein complex I subunit alpha)
- DCAKD (dephospho-CoA kinase domain containing)
- DCTN1 (dynactin subunit 1)
- DMC1 (DNA meiotic recombinase 1)
- DNMT3A (DNA methyltransferase 3 alpha)
- ERN1 (endoplasmic reticulum to nucleus signaling 1)
- F2RL1 (F2R like trypsin receptor 1)
- FGFR1 (fibroblast growth factor receptor 1)
- FKBP1A (FKBP prolyl isomerase 1A)
- FMO5 (flavin containing dimethylaniline monoxygenase 5)
- FNDC3A (fibronectin type III domain containing 3A)
- GLE1 (GLE1 RNA export mediator)
- GNG7 (G protein subunit gamma 7)
- HERC5 (HECT and RLD domain containing E3 ubiquitin protein ligase 5)
- HMGCS1 (3-hydroxy-3-methylglutaryl-CoA synthase 1)
- HPX (hemopexin)
- IGHG1 (immunoglobulin heavy constant gamma 1 (G1m marker))
- INSIG1 (insulin induced gene 1)
- ITM2B (integral membrane protein 2B)
- JUND (JunD proto-oncogene, AP-1 transcription factor subunit)
- KDM4C (lysine demethylase 4C)
- KITLG (KIT ligand)
- KRIT1 (KRIT1 ankyrin repeat containing)
- LDLR (low density lipoprotein receptor)
- LMAN1 (lectin, mannose binding 1)
- LPIN1 (lipin 1)
- MAFF (MAF bZIP transcription factor F)
- MFAP3 (microfibril associated protein 3)
- MRPS18C (mitochondrial ribosomal protein S18C)
- MSMO1 (methylsterol monooxygenase 1)
- MTA1 (metastasis associated 1)
- MTMR1 (myotubularin related protein 1)
- MVD (mevalonate diphosphate decarboxylase)
- MVK (mevalonate kinase)
- NCBP1 (nuclear cap binding protein subunit 1)
- NCKAP1 (NCK associated protein 1)
- NCOA2 (nuclear receptor coactivator 2)
- NDE1 (nudE neurodevelopment protein 1)
- NEAT1 (nuclear paraspeckle assembly transcript 1)
- NEDD9 (neural precursor cell expressed, developmentally down-regulated 9)
- NFX1 (nuclear transcription factor, X-box binding 1)
- OSGEPL1 (O-sialoglycoprotein endopeptidase like 1)
- PAOX (polyamine oxidase)
- PCP4 (Purkinje cell protein 4)
- PLA2G3 (phospholipase A2 group III)
- PLCB1 (phospholipase C beta 1)
- PLEKHO2 (pleckstrin homology domain containing O2)
- PLK4 (polo like kinase 4)
- PLPP3 (phospholipid phosphatase 3)
- POLR2J4 (RNA polymerase II subunit J4 (pseudogene))
- PPP2R3A (protein phosphatase 2 regulatory subunit B''alpha)
- PRRG2 (proline rich and Gla domain 2)
- PSEN2 (presenilin 2)
- PTGS1 (prostaglandin-endoperoxide synthase 1)
- RAB28 (RAB28, member RAS oncogene family)
- RAB35 (RAB35, member RAS oncogene family)
- RAB6A (RAB6A, member RAS oncogene family)
- RAD54B (RAD54 homolog B)
- RARG (retinoic acid receptor gamma)
- RGS14 (regulator of G protein signaling 14)
- RNF19A (ring finger protein 19A, RBR E3 ubiquitin protein ligase)
- RNF6 (ring finger protein 6)
- RPS2 (ribosomal protein S2)
- RRAGD (Ras related GTP binding D)
- SCD (stearoyl-CoA desaturase)
- SLC39A7 (solute carrier family 39 member 7)
- SLC4A7 (solute carrier family 4 member 7)
- SLC67A1-AS (SLC67A1 antisense RNA)
- SLCO4C1 (solute carrier organic anion transporter family member 4C1)
- SNW1 (SNW domain containing 1)
- SOS2 (SOS Ras/Rho guanine nucleotide exchange factor 2)
- SP1 (Sp1 transcription factor)
- SPART (spartin)
- SQLE (squalene epoxidase)
- SRPRA (SRP receptor subunit alpha)
- STAT1 (signal transducer and activator of transcription 1)
- STX7 (syntaxin 7)
- SYNJ1 (synaptojanin 1)
- TBC1D2 (TBC1 domain family member 2)
- TES (testin LIM domain protein)
- TFG (trafficking from ER to golgi regulator)
- TFPI (tissue factor pathway inhibitor)
- TPR (translocated promoter region, nuclear basket protein)
- TWF2 (twinfilin actin binding protein 2)
- UTP18 (UTP18 small subunit processome component)
- VEZT (vezatin, adherens junctions transmembrane protein)
- ZFPL1 (zinc finger protein like 1)
- ZNF419 (zinc finger protein 419)
- ZNF816 (zinc finger protein 816)

Down-regulated or lower (100):
- ABHD14A (abhydrolase domain containing 14A)
- ADCY6 (adenylate cyclase 6)
- ARFGAP1 (ARF GTPase activating protein 1)
- ASPSCR1 (ASPSCR1 tether for SLC2A4, UBX domain containing)
- ATAD3A (ATPase family AAA domain containing 3A)
- AXIN1 (axin 1)
- BCL2L2 (BCL2 like 2)
- BRD9 (bromodomain containing 9)
- CASP3 (caspase 3)
- CFD (complement factor D)
- CLASRP (CLK4 associating serine/arginine rich protein)
- CNTRL (centriolin)
- CRABP1 (cellular retinoic acid binding protein 1)
- CRY2 (cryptochrome circadian regulator 2)
- DECR2 (2,4-dienoyl-CoA reductase 2)
- DENND4B (DENN domain containing 4B)
- DFFB (DNA fragmentation factor subunit beta)
- DVL1 (dishevelled segment polarity protein 1)
- EFHD2 (EF-hand domain family member D2)
- EVPL (envoplakin)
- FAAP100 (FA core complex associated protein 100)
- FAM53B (family with sequence similarity 53 member B)
- FANCC (FA complementation group C)
- FLJ22184
- FLRT3 (fibronectin leucine rich transmembrane protein 3)
- FLT4 (fms related receptor tyrosine kinase 4)
- GNB1L (G protein subunit beta 1 like)
- GRWD1 (glutamate rich WD repeat containing 1)
- GTF2F2 (general transcription factor IIF subunit 2)
- GUSBP3 (GUSB pseudogene 3)
- H2AC17 (H2A clustered histone 17)
- HAUS2 (HAUS augmin like complex subunit 2)
- HOXC10 (homeobox C10)
- HPS6 (HPS6 biogenesis of lysosomal organelles complex 2 subunit 3)
- HRAS (HRas proto-oncogene, GTPase)
- IDI2-AS1 (IDI2 antisense RNA 1)
- IL4R (interleukin 4 receptor)
- ITGA2 (integrin subunit alpha 2)
- KLHDC4 (kelch domain containing 4)
- KLK5 (kallikrein related peptidase 5)
- KMT5A (lysine methyltransferase 5A)
- KRT8P12 (keratin 8 pseudogene 12)
- LCP1 (lymphocyte cytosolic protein 1)
- LOC202181
- LOC51152
- LRP5 (LDL receptor related protein 5)
- MACO1 (macoilin 1)
- MAP3K6 (mitogen-activated protein kinase kinase kinase 6)
- MAPKBP1 (mitogen-activated protein kinase binding protein 1)
- MATK (megakaryocyte-associated tyrosine kinase)
- MICAL1 (microtubule associated monooxygenase, calponin and LIM domain containing 1)
- MRPL46 (mitochondrial ribosomal protein L46)
- NAGPA (N-acetylglucosamine-1-phosphodiester alpha-N-acetylglucosaminidase)
- NALF2 (NALCN channel auxiliary factor 2)
- NECTIN2 (nectin cell adhesion molecule 2)
- OR7E156P (olfactory receptor family 7 subfamily E member 156 pseudogene)
- PCSK7 (proprotein convertase subtilisin/kexin type 7)
- PEX26 (peroxisomal biogenesis factor 26)
- PGPEP1 (pyroglutamyl-peptidase I)
- PHACTR4 (phosphatase and actin regulator 4)
- PLA2G15 (phospholipase A2 group XV)
- PLD3 (phospholipase D family member 3)
- POLR1HASP (POLR1H antisense, pseudogene)
- PPIP5K1 (diphosphoinositol pentakisphosphate kinase 1)
- PPP6R3 (protein phosphatase 6 regulatory subunit 3)
- PRR15L (proline rich 15 like)
- PYGB (glycogen phosphorylase B)
- QTRT1 (queuine tRNA-ribosyltransferase catalytic subunit 1)
- RALGPS2 (Ral GEF with PH domain and SH3 binding motif 2)
- RBM38 (RNA binding motif protein 38)
- RFNG (RFNG O-fucosylpeptide 3-beta-N-acetylglucosaminyltransferase)
- RPAP1 (RNA polymerase II associated protein 1)
- SCO2 (synthesis of cytochrome C oxidase 2)
- SMPDL3B (sphingomyelin phosphodiesterase acid like 3B)
- STAG3 (STAG3 cohesin complex component)
- SUV39H1 (SUV39H1 histone lysine methyltransferase)
- TGFB3 (transforming growth factor beta 3)
- THNSL1 (threonine synthase like 1)
- TLCD3A (TLC domain containing 3A)
- TMUB2 (transmembrane and ubiquitin like domain containing 2)
- TNFSF13 (TNF superfamily member 13)
- TNK1 (tyrosine kinase non receptor 1)
- TNKS2 (tankyrase 2)
- TRAPPC12 (trafficking protein particle complex subunit 12)
- TRPM4 (transient receptor potential cation channel subfamily M member 4)
- TSPYL2 (TSPY like 2)
- UBE2NL (ubiquitin conjugating enzyme E2 N like (gene/pseudogene))
- VGF (VGF nerve growth factor inducible)
- VPS37C (VPS37C subunit of ESCRT-I)
- WARS2 (tryptophanyl tRNA synthetase 2, mitochondrial)
- WDCP (WD repeat and coiled coil containing)
- XYLT2 (xylosyltransferase 2)
- ZCWPW1 (zinc finger CW-type and PWWP domain containing 1)
- ZMAT5 (zinc finger matrin-type 5)
- ZNF205 (zinc finger protein 205)
- ZNF211 (zinc finger protein 211)
- ZNF250 (zinc finger protein 250)
- ZNF331 (zinc finger protein 331)
- ZNF778 (zinc finger protein 778)
- ZNF8 (zinc finger protein 8)
